Organism: Homo sapiens
Source: Harmonizome dataset Tahoe Therapeutics Tahoe 100M Perturbation Atlas
Set type: drug perturbation
Association: gene-drug perturbation associations by differential expression of gene following drug perturbation
Measurement: gene expression by RNA-seq

Increased expression (100):
- ZNF292 (zinc finger protein 292)
- ERO1A (endoplasmic reticulum oxidoreductase 1 alpha)
- TRIO (trio Rho guanine nucleotide exchange factor)
- NAMPT (nicotinamide phosphoribosyltransferase)
- FAM13A (family with sequence similarity 13 member A)
- KMT2E (lysine methyltransferase 2E (inactive))
- ROBO2 (roundabout guidance receptor 2)
- PTK2 (protein tyrosine kinase 2)
- WSB1 (WD repeat and SOCS box containing 1)
- MATR3 (matrin 3)
- SERPINE1 (serpin family E member 1)
- NCOA3 (nuclear receptor coactivator 3)
- PGK1 (phosphoglycerate kinase 1)
- PTMA (prothymosin alpha)
- MGAT5 (alpha-1,6-mannosylglycoprotein 6-beta-N-acetylglucosaminyltransferase)
- TXNRD1 (thioredoxin reductase 1)
- OGA (O-GlcNAcase)
- ACSL3 (acyl-CoA synthetase long chain family member 3)
- FNDC3B (fibronectin type III domain containing 3B)
- LIMCH1 (LIM and calponin homology domains 1)
- RPL35A (ribosomal protein L35a)
- FTL (ferritin light chain)
- MDM2 (MDM2 proto-oncogene)
- JMJD1C (jumonji domain containing 1C)
- BIRC6 (baculoviral IAP repeat containing 6)
- UBE2D3 (ubiquitin conjugating enzyme E2 D3)
- GALNT2 (polypeptide N-acetylgalactosaminyltransferase 2)
- MYO10 (myosin X)
- BRWD1 (bromodomain and WD repeat domain containing 1)
- KMT2C (lysine methyltransferase 2C)
- STAT3 (signal transducer and activator of transcription 3)
- NRIP1 (nuclear receptor interacting protein 1)
- ATP1B1 (ATPase Na+/K+ transporting subunit beta 1)
- MYOF (myoferlin)
- PPP2R2A (protein phosphatase 2 regulatory subunit Balpha)
- ARHGEF12 (Rho guanine nucleotide exchange factor 12)
- CAMSAP2 (calmodulin regulated spectrin associated protein family member 2)
- PIK3C2A (phosphatidylinositol-4-phosphate 3-kinase catalytic subunit type 2 alpha)
- EXT1 (exostosin glycosyltransferase 1)
- HIF1A (hypoxia inducible factor 1 subunit alpha)
- NEK7 (NIMA related kinase 7)
- ECPAS (Ecm29 proteasome adaptor and scaffold)
- FMNL2 (formin like 2)
- FUS (FUS DNA/RNA binding protein)
- TBL1XR1 (TBL1X/Y related 1)
- PDE4D (phosphodiesterase 4D)
- AGAP1 (ArfGAP with GTPase domain, ankyrin repeat and PH domain 1)
- IRS2 (insulin receptor substrate 2)
- VEGFA (vascular endothelial growth factor A)
- H1-0 (H1.0 linker histone)
- DDX17 (DEAD-box helicase 17)
- FBXO11 (F-box protein 11)
- CDC73 (cell division cycle 73)
- ARHGAP5 (Rho GTPase activating protein 5)
- SHB (SH2 domain containing adaptor protein B)
- ACTN4 (actinin alpha 4)
- NAP1L1 (nucleosome assembly protein 1 like 1)
- LUC7L3 (LUC7 like 3 pre-mRNA splicing factor)
- DNER (delta/notch like EGF repeat containing)
- RCOR1 (REST corepressor 1)
- CSNK1A1 (casein kinase 1 alpha 1)
- DLG1 (discs large MAGUK scaffold protein 1)
- VGF (VGF nerve growth factor inducible)
- RAD51B (RAD51 paralog B)
- DTNA (dystrobrevin alpha)
- IQGAP1 (IQ motif containing GTPase activating protein 1)
- PTTG1IP (PTTG1 interacting protein)
- GPC6 (glypican 6)
- S100P (S100 calcium binding protein P)
- MKLN1 (muskelin 1)
- PER1 (period circadian regulator 1)
- PAFAH1B1 (platelet activating factor acetylhydrolase 1b regulatory subunit 1)
- BACE2 (beta-secretase 2)
- FOXP1 (forkhead box P1)
- CEMIP (cell migration inducing hyaluronidase 1)
- YTHDC1 (YTH N6-methyladenosine RNA binding protein C1)
- VMP1 (vacuole membrane protein 1)
- RSF1 (remodeling and spacing factor 1)
- DDX5 (DEAD-box helicase 5)
- CDH11 (cadherin 11)
- KDM5A (lysine demethylase 5A)
- SLC12A6 (solute carrier family 12 member 6)
- TAC4 (tachykinin precursor 4)
- ACBD3 (acyl-CoA binding domain containing 3)
- DCBLD2 (discoidin, CUB and LCCL domain containing 2)
- TUT7 (terminal uridylyl transferase 7)
- MAP3K2 (mitogen-activated protein kinase kinase kinase 2)
- PAN3 (poly(A) specific ribonuclease subunit PAN3)
- TRA2B (transformer 2 beta homolog)
- STEAP4 (STEAP4 metalloreductase)
- SSH1 (slingshot protein phosphatase 1)
- NFKBIZ (NFKB inhibitor zeta)
- XPO1 (exportin 1)
- CTBP2 (C-terminal binding protein 2)
- MARCHF1 (membrane associated ring-CH-type finger 1)
- RPL8 (ribosomal protein L8)
- LGALS3 (galectin 3)
- PDK3 (pyruvate dehydrogenase kinase 3)
- ADAR (adenosine deaminase RNA specific)
- CXCL8 (C-X-C motif chemokine ligand 8)

Decreased expression (100):
SEMA3C, FN1, HSP90B1, ANXA2, KRT17, PITPNC1, ITGA2, HSPA5, AKAP13, DSG2, NR3C1, TBC1D8, MAP4K4, GOLGB1, FNDC3A, BMAL2, TMEM165, MYO1E, ZC3HAV1, ZSWIM6, MUC16, ARHGEF4, RSAD2, IGF2, IFIH1,
SAMD4A, DDX60, ACTG1, LPP, CEACAM5, KIAA1217, ADAMTS6, PTPRM, CDH13, ATOSA, SLTM, ASAP1, CEACAM6, MRPS6, FOXO1, MACC1, POTEF, GBE1, TBC1D22A, INHBA, SMURF1, SLC24A3, PPP2R3A, ERN1, SYNE2,
HECTD4, ANKRD17, SLC25A37, RPS25, SF3B1, ZNF217, MYO9A, CNOT2, CCDC91, SH3D19, TAX1BP1, CPE, GTF2IRD1, AGO2, DOCK5, FNIP1, PRSS23, SACK1A, SAR1A, STC1, GPATCH2L, PPP3CA, KLF5, SEC24D, GFPT1,
RALGAPA2, SLMAP, NALF1, MAP7, CBFA2T2, GSK3B, LIMS1, CSGALNACT1, PLS3, IMMP2L, PSD3, PTGS2, PAG1, DENND4A, HNRNPC, CAB39, NEBL, IFIT2, ZNF704, DOCK9, MARCHF3, FAF1, SCEL, PDE3A, FTH1

Gene list: Berbamine_NCI-H2122
Berbamine perturbation in NCI-H2122 cell line (Tahoe Therapeutics)
